Gene set: BRD-K43782924_-666_HEPG2_6.0_h_10.0_um
Species: Homo sapiens
Database: Harmonizome dataset LINCS L1000 CMAP Signatures of Differentially Expressed Genes for Small Molecules
Set type: small molecule perturbation
Association: gene-small molecule associations by differential expression of gene following small molecule perturbation
Measurement: gene expression by L1000 assay

Increased expression (77):
CD93 ID4 ALDH1A3 CRYAB MT1X KLHL24 CST7 BMP2 CDKN1A CHMP4A VWF CCN2 RASIP1 CITED2 MME IL32 SERPINE1 TM4SF1 DUSP6 TRIB1 C1orf54 MT1G MCAM ZFP36 ADM
GPNMB SLC38A1 MT1F FCER1G TALDO1 GZMK FOSL1 SCGB2A2 FOSB TFPI HES1 GLS GNB1 THBD TRD CAMK2N1 IER3 F2R ATF3 MT1E SIK1 CHIC2 FST FNDC3B TRIB3
SRGN SOD2 WEE1 MT1M ARMCX1 KRT23 MT1H SEZ6L2 GSTM3 NES ITGA6 HMGA1 SQSTM1 GAL IFRD1 TRAC CDK6 IGF2BP3 HBP1 MT1HL1 IL33R 1060P11.3 STOM CD55 MAFF
WWTR1 KLHL21

Decreased expression (37):
SCNN1A, RPS11, FAM111A, INPP4B, TSPAN8, AKR1C3, FASTKD5, ENPP2, CTSH, SPINK5, RIPOR2, CPA3, PARP2, CST1, OPN3, SEPTIN6, ITM2C, REEP1, DIPK1A, AUTS2, SORD, CRYBG1, KIF20A, CEACAM6, TCN1,
EPHX1, HMGB3, MLPH, MSMB, LTF, PLAC8, CA12, HSPA1A, TMEM14A, DCN, ALCAM, CEACAM5
